Organism: Homo sapiens
Source: Enrichr library RNAseq Automatic GEO Signatures Human
Set type: genes differentially expressed between conditions of a GEO RNA-seq study

Up-regulated or higher (250):
SIRT3, PLAAT3, RP11-95M15.2, FBXO10, UGT8, ITIH5, RIPK4, H3C1, GLUL, RGS2, DUSP1, NPFFR1, IFNG, SLC10A3, PIEZO1, RPS6KA3, ZNF483, HLA-V, ANKRD6, C13orf42, DOCK3, GAB3, MROH7, SKIDA1, MMP25,
PDE4C, IFI27, MYLK, CCDC97, NAA38, SNX18P3, SH2D6, FCHSD1, ZNF165, TRBV7-2, TBX21, GDF11, RP11-308D16.2, NUPR1, ANKHD1-EIF4EBP3, WNT10A, PLEKHG2, DUSP5, NDP, MICAL2, CEP112, RASD1, ADRB2, LEKR1, HIC1,
SLC16A6, H4C1, NABP1, SLC35E1, RP11-686D22.10, ANXA2, PLB1, ID1, CITED2, GLIPR1, LETM2, C17orf67, TNFSF9, ERN1, RP11-10O17.1, BOLA3, ST7L, DYNC2H1, MAP3K5, RABGGTA, TEP1, ULBP2, CDKN1A, MUC6, MUC12,
TMEM88, GRB10, ZSCAN31, ATP2B4, ZFP36L2, SLC25A4, METRNL, RHOB, ZFP36, SERPINB6, DUSP16, CTC-435M10.3, CMTM8, TNF, CD226, RGS1, ACOT11, AXL, KIF1C, ANKRD18A, RAI2, MAFF, TMEM132B, STN1, IL17RC,
PTGR1, PBX4, ZNF208, AL513412.1, RUFY3, SRSF7, ZFYVE28, HLA-L, DNAH10, NMRK1, SLC1A5, ERRFI1, FZD7, CAMTA2, RASL11A, DNAAF9, NLRP3, ZNF19, FYCO1, GDPD5, GCSAM, MICOS10, PHLDB1, STRC, MYO1F,
BTBD8, BORCS5, NEU1, ACSL6, RBKS, TSPOAP1, BLVRA, EPOR, MUC16, TRPM2, MVB12B, PGF, TUSC3, FBLN5, IL2RA, AC008072.1, EHD1, RPL39L, SOWAHC, SH2D2A, ZNF573, LDOC1, SLC22A20P, FGF9, CPNE5,
NBEAL2, PREX1, BACE1, ACP7, IFT172, SVIL2P, DLX2, F2RL1, CSF1, SLC16A3, ADAMTSL4, ZC3H12A, NKX3-1, HNRNPA3P6, GALM, HMGA2, NEFM, CEBPB, PPM1N, RYR1, F2R, TUBA4A, SPAG4, KLF4, IMPG2,
DFFB, SLC25A29, PNP, DLC1, PLXNA3, SEMA4A, CHST7, CLIC1, FSCN1, PLEKHG3, LRIG1, NACC2, TANGO2, PBX1, DBNDD1, VEGFA, ANKRD36, EFCAB8, TMEM200A, SMARCD3, AC009299.4, STK16, PCBP4, PTPN9, CEP128,
RXRA, CAVIN1, C17orf107, MMP9, TRAF1, SNAI1, NECTIN3, EOLA1, SLC6A20, IL18R1, STX8, GLIS3, IRGM, NTRK1, CYB561, HSPA2, GSS, MYO5C, SCAND2P, AFDN, TGFBI, BABAM2, CXCR6, TRIM39, ANTKMT,
AMDHD1, VMP1, SLC44A4, MDC1, PHLDA2, KIF13A, MAT2A, CCR4, MZF1, PLCB1, DDIT4, TRNAU1AP, CD300A, KATNAL2, AP005901.1, CCL5, TXLNB, RILPL2, LPAL2, CTNNA1, RALGPS1, SOCS1, MYO1C, CIMAP1B, IL10RA

Down-regulated or lower (250):
ABLIM1, ACAP2, ADAM10, ADD3, ADNP, ADTRP, AFF3, AGPAT5, AMIGO2, AP1M1, ARHGAP21, ARK2N, ARMH1, ATP13A3, ATP2C1, ATP8A1, B3GNT2, B4GALT4, BMP2K, BNIP3L, BZW2, CALU, CAMK1D, CAPRIN1, CAPZA2,
CARM1, CARMIL1, CCDC152, CCDC82, CCT2, CD3G, CDC42, CDC50A, CDCA7L, CDK6, CEP95, CERS6, CHEK2, CHI3L2, CHKA, CIAPIN1, CLNS1A, CNOT7, CNST, COA6, CPLANE1, CREBRF, CSGALNACT2, CSNK2A2, CSNK2B,
CUL4B, CYP51A1, DCAF17, DENND4A, DENND5A, DIP2B, DMXL1, DR1, E2F6, EGLN1, EIF2S2, EIF3H, EIF3L, EMP1, ENC1, F5, FAM117B, FASTKD3, FBXO11, FBXO33, FBXO5, FBXO7, FEM1B, FHIT, FOXN2,
GGCT, GNG2, GTF2IP1, GTF3C4, H3-3A, HAPLN3, HBS1L, HIF1A, HIVEP1, HSF2, HYCC2, IL6ST, IPO11, IPO5, IPO7, IRF4, KBTBD6, KDM7A, KGD4, KIAA1143, KLF3, KLF7, KLHL28, KRAS, LEF1,
LIN7C, LRRC8C, LRRN3, LTA4H, MAP2K4, MAP3K1, MAPK6, MEF2A, MIER1, MOCS2, MRPS35, MSH2, MTMR9, MTURN, MXI1, MYB, NAA16, NAA25, NAA50, NBDY, NCOA4, NDFIP1, NDUFAB1, NDUFS8, NET1,
NFIX, NOTCH2, NOTCH2NLA, NRIP1, NSD3, NT5C3A, OXA1L, PAIP2, PANK4, PBX3, PCED1B, PCMTD2, PDE4D, PDK1, PECAM1, PELI1, PGGT1B, PGM2L1, PHGDH, PIK3CA, PITPNM2, PKIA, PLEKHA8, PLEKHF2, POGLUT1,
PPM1A, PPTC7, PRKAB2, PSMA1, PTEN, PTPRA, RAB30, RABGAP1, RASGRP1, RCC2, RETREG1, RGS10, RIN3, RIOK2, RIPOR2, RNF2, RNMT, RP11-134F2.8, RP11-2H8.4, RP11-423H2.1, RP11-453E17.3, RP11-577H5.5, RP11-632K20.7, RP5-1022E24.6, S1PR1,
SDCBP, SDCCAG8, SDE2, SEC14L1, SELENOI, SELL, SERPINE2, SERTAD2, SESN1, SESN3, SINHCAF, SLC25A36, SLC5A3, SLMAP, SMIM13, SNRPF, SNX4, SNX9, SOCS5, SOCS6, SP3, SPDL1, SREK1, SRP72, SSBP3,
SSX2IP, ST6GAL1, STAG2, STAG3L4, STK38, STOML2, STRN, SUMO2, SUN1, TAB2, TAPT1, TASOR2, TBC1D23, TBP, TCP11L2, TES, TFAM, TMEM123, TMEM170A, TMEM245, TMEM263, TMEM53, TOMM20, TOP2B, TRMT61A,
TSHZ2, TSPAN14, TTC21B, TTN, TUBB, TWF1, UBE2F, UBE2R2, UBR7, UCP2, UFC1, USF3, USP10, VAMP7, VDAC2, VEZF1, YPEL2, ZBTB18, ZNF292, ZNF326, ZNF433, ZNF749, ZNF805, ZNF879, ZNF91

Set: Slam Reside Mantle Zone GSE136303 3
Study: GSE136303
